# Ginsenoside

Organism: Homo sapiens
Source: Enrichr library LINCS L1000 Chem Pert Consensus Sigs
Set type: genes differentially expressed after treatment with a drug or compound
Resource: https://maayanlab.cloud/sigcom-lincs/#/Download

Up-regulated or higher (246):
ANXA1, PTPRN2, AMIGO2, NEK7, TAX1BP3, TRAT1, EIF4G2, TIPARP, ANOS1, NDN, ATP5MG, MATN2, RBM3, PRUNE2, CKAP4, CLIC5, HTRA1, PTGS2, GPX3, POSTN, LY96, DPYSL3, AOPEP, LEF1, RAI2,
SST, YWHAZ, RGS5, DEGS1, NID1, IFI44, ATP6V1B1, SPARC, SPA17, CD200, SUCLG2, RRAS2, JAM3, HOXD3, MYH10, MRPL3, CSGALNACT1, CYP4B1, TLR4, NFATC3, WDR26, SENP6, ADGRL4, HAMP, EYA1,
GNG10, IL10RA, NRP1, CD3D, COL6A1, BTG3, SQLE, ZFPM2, FRZB, PGC, GAL, DLX2, SPAG7, PKIA, ATP8A1, FN1, TMEM255A, TIAM1, LZTS3, SCGB2A1, JAG1, RGS4, COLEC12, SPOCK2, IRAK1,
EFNA1, RNF7, QPCT, ADA2, GPR161, CDH2, SNCG, VPS28, FABP4, CD4, WT1, ZNF93, PLAC8, MICALL1, CD2, CAST, CALCRL, LAMP3, AK1, ASGR2, GIMAP6, HOXB2, FILIP1L, GNAS, TLE4,
GLIPR1, IFI44L, OTULINL, SCG2, PCP4, FAM171A1, PALMD, PSMA1, TTN, CD52, CCL19, PIMREG, TAF10, TNNC2, C5AR1, NIPSNAP2, RNASE6, NXN, LAPTM4B, LDOC1, GIMAP5, ACAT2, EAPP, MYCL, ASRGL1,
ARHGEF3, GMPR, OXA1L, GPR183, COL3A1, COLEC11, FHL1, HOPX, SOX11, CLEC10A, SNRPB, GLO1, DOCK4, MRPL17, BCLAF1, RBX1, PEG3, FLI1, NSG1, ADGRA3, ABAT, DHCR24, TSPAN8, CKB, MSMB,
MSLN, EIF1AY, EIF3F, TCTA, SDHD, MUC16, GASK1B, REC8, CETN2, PDLIM3, MLF1, CRABP2, TMSB15A, RPS4Y1, ISG15, CCR5, INAVA, RDH11, CUL3, SCNN1A, KRT18, DOCK10, C7, AURKB, CLEC7A,
CYCS, CD1E, RGS1, CD302, TSPAN7, FIS1, SLC25A14, CCR2, CDH1, PPIG, SPON1, ENG, KCTD5, PBX3, HSPB8, NPR1, TGFB2, TTR, GIMAP4, SPINK5, VAT1, PHLDA2, LYPD1, MGP, SEC11A,
TAGLN, FOXG1, MYH11, S100A2, TMOD1, CRYBG1, SLC25A20, IFRD2, LRRC17, FKBP10, DCLK1, FOLR1, DAZAP2, ELN, KDM5D, KCTD12, PLN, ID4, AUTS2, GPR171, ZBED2, FKBP1B, ARCN1, MICAL2, PEG10,
APOA2, MPZL2, HMBS, ISOC1, TFEC, TM4SF1, TIMM8B, COL1A2, ITGB7, PDE4D, NR2F6, SULT1B1, MRPL23, ARMCX2, CNIH4, LPAR6, DLK1, SC5D, DOK5, MEIS2, MOB4

Down-regulated or lower (247):
ACKR3, ADAMTS5, ADAT1, ADM, ADRB2, AGR2, AGRN, AKR1B10, AKR1C3, ALDH3B2, ALOX5, ANO1, AQP3, AREG, ARHGEF2, ASNS, ASPH, ASS1, BASP1, BIK, BTG1, BTK, C1QB, C1R, C1S,
CA12, CA2, CAMK2N1, CANT1, CCNG2, CDC25B, CDCP1, CDKN1B, CEBPB, CEMIP, CEP83, CEPT1, CFH, CHAC1, CHEK2, CHP1, CLCN3, CLIC4, CNOT4, COG5, COL15A1, COPS7A, COXFA4L2, CPA3, CTSK,
CXCL1, CXCL2, CXCL5, CXCL6, CXCL8, CYP24A1, CYP26B1, DDIT3, DDIT4, DENND2D, DNAJB2, DNAJB9, DNAJC12, DNAJC6, DUSP5, ECM1, EGR1, EIF2S3, ELP1, ENO2, EPHB3, EREG, ERLIN2, F13A1, F3,
FA2H, FADS3, FAM13B, FBXO11, FEM1C, FGB, FGF1, FGG, FOXJ3, FTH1, FUT8, GALNT7, GAS1, GATA3, GATM, GDF15, GLA, GNAI1, GPM6B, GPX2, GREM1, GRIA2, HILPDA, HK2, HMOX1,
HOMER3, HSD17B2, HSPA2, HSPA6, IER5, IFITM1, IFRD1, IGFBP4, IGFBP6, IGHMBP2, IL17RB, INSL4, IRS2, ISLR, ITGB4, ITPRID2, JARID2, KANK2, KCNK3, KLHL21, KMO, KRT19, KRT7, KYNU, LGALS3BP,
LOXL2, LPAR1, LPCAT1, LTBP3, LYPLA1, MCOLN1, MET, MFAP3L, MGLL, MITF, MKNK1, MME, MMP1, MMP12, MMP3, MOCOS, MT1H, MT1HL1, MT1X, MTCL1, MTHFD2, MTRR, MUC5B, MYB, NBPF10,
NIT2, NLRP2, NPR2, NPRL2, NPTXR, NPY1R, NT5E, OLFML2B, OPN3, OSMR, PCDH9, PDZD8, PDZK1IP1, PEX6, PFKFB3, PHF21A, PIK3R1, PILRB, PLAU, PLK2, PLPP3, PLTP, PNMA8A, PPBP, PRKACB,
PRODH, PSPC1, PTEN, PTER, PTGES, PTP4A1, PURA, RAP2A, RARRES1, RELN, RFNG, RHOB, RTN2, RUBCNL, SAP18, SAP30, SAV1, SCGB2A2, SEC14L1, SERPINB4, SERPINB5, SERPINB7, SERPINE2, SIK1, SLC12A2,
SLC24A3, SLC2A1, SLC30A1, SLC39A14, SLC39A6, SLC75A1, SLCO1B3, SLCO4A1, SMAD3, SOD2, SPP1, SPTBN1, STAR, STC2, STOM, STX1A, SYBU, SYNGR2, TBC1D31, TBXA2R, TCEA2, TCFL5, TCN1, TFF1, TFF3,
TGIF1, TIMM9, TM4SF4, TMEM176B, TMEM260, TNFSF9, TNKS, TNS3, TPBG, TRAF5, TRIB3, TRIM9, TSPAN13, TUBB6, TYRP1, UTP14A, VDAC1, VEGFA, VWA8, WASHC4, WNT5A, XBP1
